Bortezomib_NCI-H460
Homo sapiens, Harmonizome dataset Tahoe Therapeutics Tahoe 100M Perturbation Atlas

Bortezomib perturbation in NCI-H460 cell line (Tahoe Therapeutics)

Set type: drug perturbation
Association: gene-drug perturbation associations by differential expression of gene following drug perturbation
Measurement: gene expression by RNA-seq

Increased expression (100):
HSP90AA1, GBE1, UBC, PDE4D, HSPA8, CD55, TUSC3, GNGT1, KIF21A, SQSTM1, DYNC1H1, NIBAN1, UBR3, HSPA1A, MAP1B, ZSWIM6, EXOC6B, TBCA, ZC3HAV1, WARS1, HSP90AB1, PDLIM5, IMMP2L, RPS6KC1, EEF2,
PDE10A, CTIF, CREB5, PSMD1, MAP7, SPTAN1, ASAP1, PCDHB16, BICD1, RSAD2, SH3KBP1, SNX29, HSPD1, EEF1A1, DLGAP3, SMYD3, CD44, FAM219A, VTI1A, HSPA9, PSMD14, HSPA1B, ATP9B, CHCHD3, CDH13,
DHRSX, EXT1, IFIT3, LRP1B, HERC4, CLIP1, MACF1, HUWE1, GPATCH2L, RPTOR, UBQLN1, SOD2, ERC1, DENND1A, HSD17B12, GPATCH2, FMNL2, ABCC2, AGTPBP1, EXOC4, ECPAS, NPLOC4, SMAD2, TFDP2, SMG1,
EIF4G3, CTNNA1, INTS6, MYO10, ADGRD1, DNAJB1, DST, YWHAQ, PRKN, MTAP, VCP, KIF1B, NCAM1, DPP10, FLNA, TPM3, LARP4, GRB10, UCHL1, NAA25, AEBP2, SPATS2, PAPPA2, KIAA1217, CXCL5

Decreased expression (100):
GAPDH, EFNA5, HSP90B1, FTL, PTMA, TMSB10, VIM, RASSF8, IGFBP3, FN1, NAMPT, GDA, PABPC1, LIMCH1, ELL2, NUCKS1, SEMA3A, TFPI2, EPB41L3, NEK7, SLC2A3, FNDC3B, PTPN12, CYP1B1, ERO1A,
MYOF, GOLGA4, PGK1, GNAS, RGS2, OGA, RPS6, PDGFA, MFF, MCL1, KMT2E, S100A6, TOP2A, SERPINE2, STC1, CRIM1, PDIA3, PDIA6, P4HB, RPL12, RBPJ, GPRC5A, RTN4, WDR45B, SLC39A8,
MAP3K2, HILPDA, MT2A, TBC1D8, RPLP0, AGFG1, B2M, EIF4A1, SLC25A5, TGFBI, SLC38A1, PJA2, TFPI, LMAN1, RPL35A, ERRFI1, NRCAM, ZNF292, FAM13A, NDRG1, CENPF, RPLP1, EIF1, RNF145, COL5A2,
RPL37A, CNOT2, NUP58, SLC38A2, RPL19, S100A10, NPAS2, PHLDA1, PM20D1, VDAC1, DDIT4, CRYAB, PRKD3, TENT5A, CALM1, RBM39, DGKD, COPA, MXI1, LDHA, ESYT2, RBMS3, NQO1, LAMB1, SEPTIN7
